Reassessment Exosome Composition GSE125905 2
Homo sapiens, Enrichr library RNAseq Automatic GEO Signatures Human

Study: GSE125905
Set type: genes differentially expressed between conditions of a GEO RNA-seq study

Up-regulated or higher (250):
A3GALT2, ABC7-42404400C24.1, ABCA2, AC004813.1, AC008810.1, AC090094.1, AC130709.1, AC138035.3, AC145212.2, ACTA1, ACY3, ADAMTS7, ADGRB1, ADM5, AHNAK2, AKAP12, AL109923.1, AL135745.1, AL589743.1, ALDOC, ANKRD37, ANO7L1, ANO8, APCDD1L, ARHGAP30,
ARHGAP33, ARTN, ASIC3, ATOSB, ATP4A, AVPI1, AZU1, B3GNT8, BRSK2, C17orf107, C1QTNF12, C22orf15, CA15P1, CADM4, CALY, CAMKK1, CASKIN1, CASP14, CAVIN3, CBARP, CBX7, CCDC106, CCDC78, CD68, CD7,
CDA, CELSR3, CEP350, CFB, CGB5, CHST1, CICP26, CICP9, CIMAP1B, CLASRP, CLCF1, CLEC4G, CLIP2, COL11A2, CROCCP2, CRY2, CSPG4P10, CSTB, CT476828.20, CTC-281F24.5, CTC-459F4.7, CYP2S1, DAB2IP, DDX11L9, DIRAS1,
DLG4, DUSP5, DUX4L16, DUX4L4, EFEMP2, EFNA3, EFNB3, EIF4A1P4, ELFN2, ENPP7P12, ENTPD8, EPPK1, EPS8L1, FA2H, FAM27B, FAM86MP, FBXL16, FERMT3, FHIP1A, FIGNL2, FLNB, FXYD1, GALNT9, GOLGA6L1, GPR146,
GPR68, GPSM1, GRIN2D, GRIN3B, GZMM, HBZ, HCN3, HIC1, HILPDA, HNRNPA3P2, HSPA6, HSPB6, IDUA, IGHG2, IGSF9B, IRS2, IRX1P1, ITGA5, ITGA7, KCNAB2, KCNC3, KCNN4, KLK4, KRT19P2, LAMB3,
LDHD, LHX3, LIN37, LL0XNC01-16G2.1, LLNLR-304A6.2, LMTK3, LPAR5, LRP5L, LRRC3, LRRC32, LY6G6C, MEF2D, MFAP4, MMP11, MSLN, MT-ATP6, MT-CO1, MT-CO3, MT-CYB, MT-ND1, MT-ND2, MT-ND3, MT-ND4, MT-ND4L, MT-ND5,
MT-ND6, MT1X, MTATP6P1, MUC2, MUC4, MUC5AC, MUC5B, MUC6, MZF1, NDRG1, NEU4, NKX3-2, NLGN2, NOD2, NTN3, NUTM2A, NYX, OTOP2, OTUD1, PADI1, PDLIM4, PER1, PHGR1, PI4KAP1, PIM1,
PLD4, PLXNB1, POLRMTP1, POM121L6P, PPP2R3B, PPP2R5B, PRR29, PRR9, RAC2, RAX, RBMS2P1, RCOR2, RIN1, RNF208, RP1-209B5.2, RP11-1212A22.1, RP11-1379J22.7, RP11-15E1.6, RP11-192H23.4, RP11-231C14.5, RP11-274B21.12, RP11-384K6.6, RP11-434H6.2, RP11-454P7.3, RP11-460E7.8,
RP11-572P18.1, RP11-613E4.5, RP11-775L16.1, RP11-805F19.4, RP11-958N24.1, RP11-96L14.7, RP5-1121H13.1, RTN4R, SBSN, SDCBP2, SELENOM, SFRP5, SHANK3, SLC16A11, SLC26A6, SLC35G6, SLC4A11, SLC6A10P, SLC6A8, SLC9A3P3, SLX1B, SPOCK2, SPRN, SSTR4, TBKBP1,
TBX1, TEX22, TIMP3, TMEM151A, TMEM151B, TMEM190, TMEM214, TMEM240, TNFRSF4, TNK2, TNNI2, TNRC18P2, TPSG1, TRIM29, TRPM5, TSPY2, TSPY23P, TXNIP, USP9YP25, WASH2P, WNK4, ZFHX2, ZMIZ1, ZNF175, ZNF837

Down-regulated or lower (250):
AASS, ABCB10, ABCB11, AC010731.4, ACTG1P13, AKAP7, ANGPTL3, ANKRD20A17P, ANKRD22, ANKRD30BP2, ANKRD31, ARMC2, ATAD5, ATP13A4, ATPSCKMT, BANK1, BBOF1, BMS1P8, BORCS7, BRCA1, BRCA2, BRIP1, BTC, BTG4, C11orf65,
C18orf54, C4orf33, C5, C6orf58, CASP1, CASP12, CASP8, CCDC34, CCDC73, CCNJ, CD1A, CD47, CDC7, CENPE, CEP128, CEP15, CEP85L, CKAP2L, CLGN, CNTLN, COL11A1, COL4A3, COL6A3, CPE, CTAGE14P,
CTB-88F18.4, CTC-359D24.3, CXCL13, CYP2C58P, CYP39A1, CZIB, DDIAS, DECR1, DHX40P1, DIAPH3, DNAH12, DNAH14, DONSON, DPPA4, DSCC1, DTL, DYNC2H1, EDIL3, EEF1E1, ELOVL4, ESCO2, EXO1, EZH2, F8, FABP7P1,
FAM133A, FAM169A, FAM184A, FANCM, FASTKD1, FGF2, FGF23, FGF7, FKBP5, FKTN, FMO10P, FOLH1B, FOXM1, GABRG1, GAS2, GCSH, GPATCH2, GPM6A, GTF2A1L, GUF1, GXYLT2, GYS2, H1-5, H2AC8, H3C12,
H3C13, H4C13, HECTD2, HELLS, HENMT1, HERC5, HGF, HIKESHI, HORMAD1, IFT80, IL5, KLHL5, KRABD5P1, KRT222, LEF1, LMBRD2, LMOD3, LPAR4, LRAT, LRCH2, LRRCC1, LUZP2, MARK1, MCTP1, METTL15P3,
METTL4, MMP27, MORF4L1P4, MSX1, MTATP6P9, MTCO1P31, MTFR2, MYBL1, NAALADL2, NABP1, NCALD, NCAM2, NEK1, NF1P2, NFIB, NMI, NUP62CL, OFD1P1Y, OFD1P6Y, OR11H4, OR4F13P, OR4K6P, OR4M1, OR51B8P, OR5K4,
OXCT1, PAQR8, PARPBP, PDZPH1P, PGGT1B, PIGN, PIGW, PIK3R1, PKHD1L1, PLA2G4A, PLEKHG7, POLE2, POLR3G, PRIM1, PRKAR2B, PRKG1, PRTG, PSAT1, PSG2, RAD51AP2, RAD54B, RBM45, RBMY2FP, RBPJP5, RFESD,
RGS18, RIMKLB, RIT2, RMI1, RNFT1, RP1-168P16.3, RP1-97D16.1, RP11-212D19.5, RP11-217O12.1, RP11-274B21.13, RP11-361M4.1, RP11-3B12.4, RP11-486E2.1, RP11-524L6.4, RP11-557C9.1, RP11-586E1.1, RP11-624D20.1, RP11-628J14.1, RP11-64C12.7, RP11-78E6.1, RP11-7G12.1, RP4-569D19.5, RRP15, SAMD5, SAXO6,
SCLT1, SDR42E1P4, SEC63P2, SEMA3A, SENP1, SFRP1, SH3GL2, SHCBP1, SINHCAFP3, SKP2, SLC35G1, SLC5A4, SLC6A15, SLC9B1, SLC9C2, SMC1B, SPAM1, SPMIP7, ST13P21, STIL, STX2, STXBP5L, TAS2R64P, TECTB, TFEC,
THAP12P5, TLCD4, TLL1, TMPRSS11BNL, TPTE2P5, TRAV29DV5, TRDN, TRIM53BP, TRIM60P14, TSTD3P, TXLNGY, TXNDC16, UGT2A2, ULK4P2, USP13, WDR76, ZC3H8, ZMAT3, ZNF214, ZNF302, ZNF736P1Y, ZNF772, ZNF807P, ZNG1C, ZSCAN23
